# BRD-K41310594

Organism: Homo sapiens
Source: Harmonizome dataset LINCS L1000 CMAP Chemical Perturbation Consensus Signatures
Set type: small molecule perturbation
Association: gene-small molecule associations by differential expression of gene following small molecule perturbation
Measurement: gene expression by L1000 assay

Increased expression (49):
PSMD9, LYN, GRM6, REG1A, ENOSF1, RAB11FIP2, HSD17B10, CBLIF, CA12, MINDY3, ATP4B, PGCKA1, GKN1, LIPF, AMMECR1, PAQR5, CCL27, CLPX, CNN1, YTHDF1, INAVA, TESC, HOMER2, TFF2, DUSP3,
TRMT44, MRPS16, GALC, LCE2B, RAP2C, CDSN, MTIF2, FUT2, AACS, GAN, SLCO2A1, RARS1, IFNA8, VPS33B, NFX1, DDX1, PDZK1IP1, PLS1, AGR2, ACTG2, GUF1, USP3, MTNR1A, PCDHA3

Decreased expression (31):
- MAP4K4 (mitogen-activated protein kinase kinase kinase kinase 4)
- HSPA8 (heat shock protein family A (Hsp70) member 8)
- STAT5B (signal transducer and activator of transcription 5B)
- DLG4 (discs large MAGUK scaffold protein 4)
- NR1H3 (nuclear receptor subfamily 1 group H member 3)
- MIR600HG (MIR600 host gene)
- MDM2 (MDM2 proto-oncogene)
- PCSK1 (proprotein convertase subtilisin/kexin type 1)
- RPL41 (ribosomal protein L41)
- MYH6 (myosin heavy chain 6)
- CYP27A1 (cytochrome P450 family 27 subfamily A member 1)
- ESR2 (estrogen receptor 2)
- SEMA6C (semaphorin 6C)
- OR10J1 (olfactory receptor family 10 subfamily J member 1)
- MAST2 (microtubule associated serine/threonine kinase 2)
- WASF3 (WASP family member 3)
- ZFYVE9 (zinc finger FYVE-type containing 9)
- SELENOP (selenoprotein P)
- FGF21 (fibroblast growth factor 21)
- SCARB2 (scavenger receptor class B member 2)
- IFNA6 (interferon alpha 6)
- TNK1 (tyrosine kinase non receptor 1)
- PRRX1 (paired related homeobox 1)
- SRPK2 (SRSF protein kinase 2)
- HLA-A (major histocompatibility complex, class I, A)
- CLDN4 (claudin 4)
- PTTG1IP (PTTG1 interacting protein)
- CASS4 (Cas scaffold protein family member 4)
- DOP1B (DOP1 leucine zipper like protein B)
- TCAP (titin-cap)
- RAB8B (RAB8B, member RAS oncogene family)
